CPC001 VCAP 24H-pd 407824-10.0
Homo sapiens, Enrichr library LINCS L1000 Chem Pert

Set type: genes differentially expressed after treatment with a drug or compound
Resource: https://clue.io/

Up-regulated or higher (34):
- NRF1 (nuclear respiratory factor 1)
- PIGB (phosphatidylinositol glycan anchor biosynthesis class B)
- AMZ2 (archaelysin family metallopeptidase 2)
- DSG2 (desmoglein 2)
- ZSWIM1 (zinc finger SWIM-type containing 1)
- ALOX5AP (arachidonate 5-lipoxygenase activating protein)
- CDC14A (cell division cycle 14A)
- ITGB2 (integrin subunit beta 2)
- INVS (inversin)
- CDKN2D (cyclin dependent kinase inhibitor 2D)
- SYNGR3 (synaptogyrin 3)
- CCR3 (C-C motif chemokine receptor 3)
- CLU (clusterin)
- PUM2 (pumilio RNA binding family member 2)
- PYY (peptide YY)
- APOE (apolipoprotein E)
- TP53 (tumor protein p53)
- ERLIN1 (ER lipid raft associated 1)
- CFH (complement factor H)
- ZSCAN5A (zinc finger and SCAN domain containing 5A)
- PSMC6 (proteasome 26S subunit, ATPase 6)
- FBP2 (fructose-bisphosphatase 2)
- RPAP1 (RNA polymerase II associated protein 1)
- TCF12 (transcription factor 12)
- ADCK2 (aarF domain containing kinase 2)
- ACYP2 (acylphosphatase 2)
- RNF34 (ring finger protein 34)
- PTK2B (protein tyrosine kinase 2 beta)
- BTN3A3 (butyrophilin subfamily 3 member A3)
- AKT1 (AKT serine/threonine kinase 1)
- APIP (APAF1 interacting protein)
- DPM2 (dolichyl-phosphate mannosyltransferase subunit 2, regulatory)
- LOXL1 (lysyl oxidase like 1)
- RSU1 (Ras suppressor protein 1)

Down-regulated or lower (33):
MYL9, IL1B, DUSP3, PIP4K2B, BCAR3, GPX7, FBLN1, EED, CIAO3, TIMM17B, L1TD1, KIF14, TGFBR2, OPLAH, CMPK1, LAGE3, CPNE3, ANO10, CDKL3, GUCY1A2, ASNS, HNRNPC, CD320, SATB1, LSR,
L1CAM, BCL6, FOLH1, IGSF3, ATP6V1D, ABHD5, CNOT4, CES3
